# Tgfbr2 knockout mouse GSE46211 sample 2063

Organism: Mus musculus
Source: Enrichr library Gene Perturbations from GEO
Set type: genes differentially expressed after knockdown, knockout, mutation or overexpression of the named gene
Resource: http://www.ncbi.nlm.nih.gov/geo/

Up-regulated or higher (326):
Slc2a13, Hoxd1, Atp2a1, Enpp1, Gch1, Myf6, 1200015M12Rik, Fam216b, Daam1, Myl2, Cartpt, Nedd4, Gm4076, Cav3, Idi2, Scn3b, Cntn1, Gm2897, Elobl, Frzb, Xist, 1110002E22Rik, Thbs1, Ampd1, Hsd17b2,
Sema3b, Slc24a3, 2210419D22Rik, Crct1, Bglap2, Arg1, Paip1, Ntrk1, Plagl1, Mamdc2, Cwh43, Sdr16c6, Chga, 5430414B12Rik, Nipal1, LOC100505173, Rsph14, Abhd1, Col11a2, Krt6b, Muc15, Chac1, Fap, Sprr1a, Hmx1,
Tmem45b, Myom1, Bmp8a, Cnmd, Alpk3, Ptprz1, Reg3b, Armc3, Drgx, Coxfa4l3, Abcc9, Col22a1, Gm4983, H2ac18, Krtdap, Prelp, Tmprss11a, Rhoj, Vdr, Serpina1a, Myom2, Ckm, Eln, Lypd3, Krt13,
Plppr4, Lrrc18, Srl, Tescl, Adamts1, Th, Ldb3, Stfa3, Epha4, Sparcl1, Slc36a2, Comp, Clec3b, Egr3, Csta1, Cfap69, Sbsn, Myh3, Igfbp6, Krt16, E130014H10Rik, Itih5, Capn6, Cavin4, Wfdc18,
Myh7, Mal, Pcolce2, P4ha1, Efhc1, Dmkn, Spaca9, Rsph10b, Hemk1, Gm3373, Tmem87a, Col5a2, Krt1, Fbp1, Ibsp, Ppp1r1c, Htra1, H3c14, Csrp3, AI506816, Atp10d, Tmem178b, Hapln1, Mpz, Ryr1,
Dnah7b, Dynlt2a3, Krt79, Itga9, Afp, Nlrp5, Timp3, Serpinb2, Dhrs7c, Sncg, A2m, Sybu, Klk11, A930033H14Rik, Adamts15, Nefm, Ocel1, 2310001H17Rik, Nrk, Cap1, Lama4, Uggt2, Ehd4, Gpr15lg, Wasf2,
Abca8a, Tgm1, Dkk4, Sprr1b, Cfh, Itga10, Ltf, Scgb3a2, Entpd2, Calml3, Cuedc1, Prkg1, Ccdc80, Tmem232, BC100530, Styxl1, Mylk4, Ttn, F13a1, Myl3, Sost, Calm4, Zfp69, A130040M12Rik, Dlk1,
Nid2, Adgb, Cidea, Sytl2, 2300002M23Rik, Tmigd1, Fgf6, Col9a1, Col1a1, Tmem182, Loxl4, Matn4, Rbm45, Col11a1, Phex, Tekt4, Ckmt2, Lgi1, Col10a1, Alb, Col2a1, Dnah12, Npy2r, Dysf, Spp1,
Rtl3, Tfap2b, Cfap144, Golm2, Ahnak2, Irx4, Pcdhb3, Snorc, Scin, Spink5, Ttr, Supt16, Col6a3, Gja4, AU040972, Lox, Mboat4, Kcnj8, Slc38a6, Psapl1, Tmem212, Myh8, Dmp1, Col5a1, Tbx15,
Col6a1, Col13a1, Tnnt3, Gstt2, Zdbf2, Mup7, Col6a2, Thbs4, Map1b, Bcat2, AI314604, Kazald1, Ednrb, Adam19, Ceacam1, Pcdhb21, Apoa1, Tnmd, 3300002P13Rik, Asb2, Cd109, Peli2, Sprr3, Mt4, Matn3,
Rbp4, Klhl30, Lamc1, Col24a1, Cspg4, Slc18a2, Rab2b, BC023969, Aoc3, Dkk1, Drc12, Hspb7, Asprv1, Ppp1r27, Hopx, C130081A10Rik, Megf10, Dnah6, Ccl19, Fbp2, Jak1, Tgm3, Cnfn, Spag8, Egr1,
Myom3, Egr2, Prdm1, Ephx3, Endou, Scd1, Serpinb12, Pam, Pou3f4, Ptprr, Vnn1, Ccna1, Ranbp3l, Krt4, Susd2, Adgrd1, Lipc, Zfp42, Dpt, Myot, Ly6d, Lama2, Arhgap36, Actn2, Malat1,
Pla2g5, Hebp1, Them5, Serpinb3a, Ecel1, Serpina3n, Pygm, D930028M14Rik, Gdpd3, Igf2, Casq1, Mmp9, Pi4k2b, Btla, Acan, 3110040M04Rik, Srpx2, Psca, Dsg1a, Krt5, Krt6a, Pnma8b, Pinlyp, Atp1b4, Hrc,
Ccnb1ip1

Down-regulated or lower (274):
1700097N02Rik, 2010315B03Rik, 2210418O10Rik, 2310030G06Rik, 2610021A01Rik, 2610507I01Rik, 2700079J08Rik, 2810047C21Rik1, 4633401B06Rik, 5730507C01Rik, 9130024F11Rik, 9630017O17, A330048O09Rik, A930006K02Rik, Abhd14b, Acox2, Actr6, Adamdec1, Adi1, AI596198, Akirin1, Akr1b8, Akr1c18, Aldh1a1, Aldh1a7,
Amacr, Ang, Anxa8, Aox3, Arg2, Asb4, B230117O15Rik, B4galt4, Bcas2, Bpifa1, C1qb, C1qtnf3, Ccl12, Ccl21a, Ccne2, Ccny, Cd52, Cda, Cdkn2a, Cdkn2b, Cep83os, Ces1d, Chac2, Chst9, Cldn23,
Cldn6, Clec2d, Clybl, Cnbp, Cntn6, Crh, Cript, Crnde, Cryba2, Cth, Cyp26a1, D030056L22Rik, Dapl1, Dctd, Ddx3y, Depdc1a, Dmrt1, Dmrt2, Dmrta2, Dnah7a, Dnph1, Dpy19l2, E030030I06Rik, Ect2, Eif2s3y,
Elavl4, Ell3, Elovl2, Eme2, Etaa1, F3, F630007L15Rik, Fam199x, Fam3d, Fgf21, Foxg1, Fundc2, G2e3, G530011O06Rik, Gadd45a, Gal, Glrx3, Gm14288, Gm14419, Gm14434, Gm20383, Gm3912, Gm7072, Gm8203, Gmfb,
Gnl2, Gsta3, Gstm6, Gstt1, Gt(ROSA)26Sor, H2-Eb1, H2-Q7, H2bc21, H2bc27, H3f3b, Hba-x, Hbb-bh1, Hbb-y, Hck, Higd1c, Hmgb1l, Hmgb2, Hoatz, Homez, Hs3st6, Ifi204, Ifi211, Ifitm1, Iqub, Irx3,
Itgb3bp, Kcne3, Kdf1, Kdm5d, L3hypdh, Lhx2, Lockd, Lrif1, Lsm5, Lsm8, Lst1, Lypd2, Lztfl1, Macc1, Magohb, Mal2, Mbtps2, Med20, Mei4, Mettl14, Mettl18, Mettl23, Mex3b, Mims2, Mir1931,
Mlh1, Mmp12, Ms4a4c, Mtmr7, Nckap5, Neurod1, Ninl, Nme6, Nrsn1, Ntf5, Nxt2, Or51e2, Otx2, Pax3, Pcdh8, Pcdhb9, Phox2b, Pink1, Pir, Pkdcc, Plac9, Pnrc2, Pon1, Pop4, Prdx2,
Prkaa1, Prph, Psmd6, Rabl2, Raet1a, Rbis, Rbmy, Rcn2, Rec8, Reg3g, Rnpc3, Rpa3, Rpgr, Rpl39l, Rpl7l1, Rsl1, Rspo1, Rsrp1, S100a8, S100a9, Sbk1, Scg2, Scnm1, Serpina9, Serpinb7,
Sh2d1a, Sh2d4a, Sh3yl1, Siah1b, Six2, Slc10a4-ps, Slc16a12, Slc35b2, Slfnlnc, Smim10l2a, Snap25, Snapc1, Snhg6, Snord47, Sox2, Sp8, Srsf12, Stmn2, Stmn3, Sult1b1, Sult1d1, Svopl, Synpr, Syt16, Tagln,
Tbx22, Tedc1, Tinag, Tmeff1, Tmem121, Tmem237, Tmem254, Tmem35b, Tmem54, Tmsb15l, Tmt1a2, Tnfrsf11b, Tox3, Trim17, Tst, Tubb3, Uchl5, Upb1, Uqcc6, Uty, Vip, Vtcn1, Wfdc2, Xlr3b, Yars2,
Ywhaz, Zcchc10, Zfp1006, Zfp1008, Zfp119b, Zfp141, Zfp229, Zfp317, Zfp40, Zfp429, Zfp52, Zfp593, Zfp708, Zfp748, Zfp758, Zfp781b, Zfp804a, Zfp870, Zfp874a, Zfp931, Zfp944, Zfp960, Zfp994, Zic1

Study: GSE46211
